TRAIP
Homo sapiens, Harmonizome dataset LINCS L1000 CMAP CRISPR Knockout Consensus Signatures

TRAF interacting protein. This gene encodes a protein that contains an N-terminal RING finger motif and a putative coiled-coil domain. A similar murine protein interacts with TNFR-associated factor 1 (TRAF1), TNFR-associated factor 2 (TRAF2), and cylindromatosis. The interaction with TRAF2 inhibits TRAF2-mediated nuclear factor kappa-B, subunit 1 activation that is required for cell activation and protection against apoptosis. [provided by RefSeq, Jul 2008] (NCBI Entrez Gene Database, 10293)

Link: https://ncbi.nlm.nih.gov/gene/10293
Set type: gene perturbation
Association: gene-gene associations by differential expression of gene A following perturbation of gene B
Measurement: gene expression by L1000 assay

Increased expression (250):
MAP7, HBB, PBX1, RNASE1, EIF5A, LUM, DACH1, ANOS1, TSPAN13, CD40, DPYSL3, COL1A2, PFKL, CPA3, IGF1, CHEK2, EIF1AY, ACKR3, IMPA2, COL3A1, RNASE6, PLA2G2A, DNAJA3, EFNB2, SELENOP,
TMSB15A, ALDH1A1, KDM5D, AURKB, C1R, SPARCL1, MFAP2, SLC1A1, RARRES2, ENPP4, TMEM47, DCN, QKI, MS4A4A, AQP1, TMEM176B, SPON1, ENPP2, PRDX2, ALDH2, EPHB2, UNC13B, ACSM3, CFH, NQO2,
CASP10, ZSCAN18, CPE, RHOBTB3, QDPR, MAP3K5, GZMB, CST3, RBPMS, TFF1, SORD, CTSK, NDN, ADIRF, SPARC, VWF, CLU, H1-0, SLCO1B3, TM9SF3, SNX10, PDZK1IP1, TCIM, C1QA, CD163,
GPX1, CXCL6, FCER1A, CD93, TSPAN8, TLR4, GATD3, FGFR3, FOXF1, ZSCAN31, NNMT, CYP39A1, CYP26B1, RHOB, FBLN5, MMP3, PTBP1, TFPI, IFRD2, AMD1, NRN1, ADCY3, PLSCR4, IDO1, STON1,
TBC1D16, KCNJ2, LANCL1, MYCL, PGD, VSIG4, SLC17A3, IL13RA2, PCSK1, KIF1B, ASF1B, SLC4A4, ABCC4, EEF1A2, BIRC5, SPINT2, CACNA2D2, OLFM4, CXCL11, COL18A1, LIMCH1, DDHD2, GLG1, DDOST, PDZK1,
TBX3, FAM107A, VNN1, ASH2L, HSD17B4, AKR7A3, MCOLN1, SLC6A8, RGS5, BHLHE41, PUF60, GJA1, PRKACB, HLA-DPA1, PAIP2B, CXCL9, APOLD1, HOXB6, SERPINB6, EGLN3, NUCB1, TMEM176A, GPX3, AKR7A2, P2RY14,
SLC39A8, DLGAP5, DCAF10, NBL1, ACO1, CA9, MDFIC, COL6A2, PCCA, NANOG, PRUNE2, ID4, RASIP1, DAPK1, NRCAM, TLR1, APOL1, DCXR, UBE2S, GIMAP4, CTSZ, TADA2A, TRIM36, FASN, AGTR1,
FZD5, VPS72, CADM1, PSAT1, PSRC1, RAB20, ADD3, MS4A6A, SEPTIN10, C1S, NEBL, AHI1, HPGD, EDNRB, ADGRG6, CRISPLD2, ZNF423, UNG, AGR2, LIG1, BGN, KLK8, ENPEP, NDNF, BMP6,
PLTP, PDGFD, CPVL, ACP3, LAMA4, IL33R, CDC42BPB, STOML2, EPHX1, TPSAB1, KIF4A, RPS6KC1, SYNPO, TNFAIP2, GATM, TNFAIP6, HSD11B1, CDH5, PTPRN2, CPB1, PDE4D, KRCC1, EPB41L3, HELLS, TPBG,
PTGIS, TUBB4B, DCPH1, HSDL2, MYO5C, NLRP2, BRCA1, PDE10A, VCAM1, PIP5K1B, RPS5, SAMSN1, DPYSL2, NMU, COQ2, GUCY1A1, BACE2, AOC1, GBP1, CBR3, SLC27A2, MN1, COL14A1, MERTK, HNRNPL

Decreased expression (249):
TIMM22, PEG10, RGS4, HSPA1A, KRT23, CCL20, DKK1, GNAS, GABRP, CSTA, KRT14, IPO13, CXCL8, SERPINB2, NT5E, ISG15, FGG, GAPDH, APOD, OPN3, XIC, KRT17, USP7, C3, IKBKE,
KRT81, SLC38A1, SCGB2A1, SCPEP1, ALB, KRT5, CYP1B1, ROBO1, LITAF, GADD45A, IER5, CXCL13, PHLDA2, FN1, COCH, CD200, JMJD6, TNFAIP3, F3, CD3D, ZNF281, COG7, PRKCA, EYA2, MX1,
PITX3, MMP9, SMC1A, TNC, S100A8, NVL, STAT1, PTN, ZC3HAV1, RGS10, CCL5, KRT7, KRT15, ANO10, ISG20, CD58, OXTR, TSPAN7, HOMER1, IFIT1, TMEM255A, TNFRSF10B, PTPRE, ITGAM, GSDME,
NUPR1, THBS1, KDM6A, CHST7, MAFG, SP100, ELOVL2, TGFA, LGALS3, BPIFA1, CTSD, UQCRH, ARMCX3, DSP, ENC1, SLC35D1, PRAME, DIPK1A, INHBA, LRP4, MYC, CYP27B1, CEACAM1, SLC20A1, IFI44L,
STK10, HTRA1, AFP, PTK2B, SLPI, MIA, CAST, FGA, SCAF4, RAI14, SATB2, SLC6A14, TFPI2, CRABP2, NDE1, HSPH1, YBX1, SNAI2, LBH, RABGGTB, RPS27L, S100A9, BTG1, GPRC5A, FGB,
P2RX5, DDIT3, BAMBI, MKNK2, BCAT1, ADORA2B, FCMR, MXRA7, MAP1LC3B, NOTCH1, STK26, COL2A1, DNAJC2, ORM1, PCOLCE2, ZNF706, DGKA, FNDC3B, GRB7, SIX2, FBN2, ACTA2, FHOD3, EFHD1, WASL,
RAB29, SYNE3, RGS20, MUC5B, PIK3CA, SERTAD2, SERPINA5, SPINK1, MYO1B, MAGEA3, IRF9, UBE2L6, ZBTB35, GMFG, CDH2, RAP2B, IFRD1, LRRC8D, OFD1, YRDC, AKAP9, PLAUR, SMURF2, NEU1, EIF1AX,
HOXC10, AHSG, DUSP14, IL6R, CHD1, PMAIP1, ZC3H15, SORBS2, NIBAN1, STK17A, ZRSR2, SYT17, CCR7, APOA2, CSRP2, PYCARD, SLC2A3, DENND1B, TVP23B, UCP2, PHLDA1, SVIL, CLDN8, MXI1, TPP2,
CHP1, CTSG, AP1G1, MICB, PLXNA1, MAGEA12, SOX4, KRT6A, CNOT4, LEF1, STC2, SUGCT, DNAJB9, APOH, GDF15, NFKBIA, DLX5, DUSP10, CHORDC1, ATG3, IFI6, ZNF195, MICA, TIMP1, TAOK3,
ATOX1, CDKN1A, SWAP70, APOB, EFEMP1, CYP1A1, USP13, PCLAF, ZNF43, FBXW7, IFT25, LAMC2, ASCL1, SLC2A1, CEBPD, VEGFA, PSME4, RTN4, IFI44, CTSA, CXCL2, RGS16, PADI2, LIMS1
